Organism: Homo sapiens
Source: Harmonizome dataset NIBR DRUG-seq U2OS MoA Box Gene Expression Profiles
Set type: drug perturbation
Association: gene-drug perturbation associations by differential expression of gene following drug perturbation
Measurement: gene expression by RNA-seq

Increased expression (44):
- LGALS3BP (galectin 3 binding protein)
- UBA1 (ubiquitin like modifier activating enzyme 1)
- COX8A (cytochrome c oxidase subunit 8A)
- EIF5AL1 (eukaryotic translation initiation factor 5A like 1)
- KRT81 (keratin 81)
- SIVA1 (SIVA1 apoptosis inducing factor)
- PTOV1 (PTOV1 extended AT-hook containing adaptor protein)
- RPS15A (ribosomal protein S15a)
- LGALS1 (galectin 1)
- CHRNB2 (cholinergic receptor nicotinic beta 2 subunit)
- HSPB1 (heat shock protein family B (small) member 1)
- GSDMD (gasdermin D)
- OPN3 (opsin 3)
- TIMP1 (TIMP metallopeptidase inhibitor 1)
- RABAC1 (Rab acceptor 1)
- SNRPB (small nuclear ribonucleoprotein polypeptides B and B1)
- MFAP2 (microfibril associated protein 2)
- BOP1 (BOP1 ribosomal biogenesis factor)
- PDLIM4 (PDZ and LIM domain 4)
- ROMO1 (reactive oxygen species modulator 1)
- UBE2C (ubiquitin conjugating enzyme E2 C)
- DNAJA1 (DnaJ heat shock protein family (Hsp40) member A1)
- POLDIP3 (DNA polymerase delta interacting protein 3)
- GAPDH (glyceraldehyde-3-phosphate dehydrogenase)
- RPS28 (ribosomal protein S28)
- NDUFB7 (NADH:ubiquinone oxidoreductase subunit B7)
- KRT17 (keratin 17)
- RPL18A (ribosomal protein L18a)
- EIF6 (eukaryotic translation initiation factor 6)
- EHBP1L1 (EH domain binding protein 1 like 1)
- RPL18 (ribosomal protein L18)
- TPM2 (tropomyosin 2)
- DDX39A (DExD-box helicase 39A)
- MDK (midkine)
- NRBP1 (nuclear receptor binding protein 1)
- PPP4C (protein phosphatase 4 catalytic subunit)
- PELP1 (proline, glutamate and leucine rich protein 1)
- MIIP (migration and invasion inhibitory protein)
- LMNA (lamin A/C)
- MICOS13 (mitochondrial contact site and cristae organizing system subunit 13)
- TUBB (tubulin beta class I)
- SCAMP3 (secretory carrier membrane protein 3)
- RPL37A (ribosomal protein L37a)
- NT5DC2 (5'-nucleotidase domain containing 2)

Decreased expression (188):
RPS12, MPHOSPH9, CYFIP1, PHLDB2, ACTL6A, RPS3A, RPL12, RPS4X, RPL9, GNAS, ITFG2, FDFT1, PNPLA4, PEBP1, HSBP1, AK1, MTMR9, DPH3, RAN, PAPOLA, BACE2, RPS8, LRRC37B, BNIP3L, WRNIP1,
DDX5, PLPBP, TRAM1, ADO, ANKRD40, CDK6, HIGD1A, PISD, SPATA2, C12orf75, TOMM7, UBAP2, RPS27A, AEN, RPL5, CNOT1, RPS23, IQGAP1, PPP1CC, ZXDB, GPBP1L1, RPL27A, ATP5F1E, GRB10, COL8A1,
CHCHD2, LDHD, PCLAF, MDM2, HNRNPUL1, SDHAF3, RPS17, RRAGA, USP46, EIF2B2, SUCLG1, TRAF5, TOMM5, CCZ1B, SEH1L, SFT2D2, C1GALT1, KTN1, SAAL1, RPL23, NUDT9, LDHB, SRSF3, SETD2, EXOC2,
EID1, MAGEA12, ZNF664, COTL1, VTA1, PKNOX1, BEST1, PTRH2, EMC8, TBC1D25, YIPF1, MAB21L4, MCM3AP, MCL1, RXYLT1, IPO11, CCDC142, ATP5F1C, RAP1B, TIAL1, CRIPT, TYMS, PRELID3B, MFSD2A, DLG5,
CTPS1, BOD1, USP34, TMX1, COPS9, COA4, LEPROTL1, PXYLP1, CSE1L, OSBPL9, TPT1, DUSP11, FAR1, LETM2, PLPP6, RAB5IF, FTH1, ZCCHC10, CHTOP, STAU1, MRPL33, TRNP1, SYT12, EIF4EBP1, SLC43A3,
FARSB, ZNF599, ZC3HC1, TMEM14B, SENP5, GNB1, MRPL32, SRSF2, SEPTIN2, RSPRY1, HMGCR, SLFN12, NCOR1, NDUFS6, SPPL2A, RPS13, ATP6V1H, EIF3I, MUSK, NEDD8-MDP1, DNAJC10, PUDP, AP1G1, DRC10, IPO8,
GCLM, RPE, GPATCH4, TSR3, KATNAL1, RNF7, JPT1, CPSF7, SRSF1, ARMC1, CMAS, MZT1, MED8, GPATCH11, VAMP7, EPB41L2, GPC4, UTP6, SCX, CCNL1, MED14, ASTN2, RAPGEF2, SGCE, HMGB2,
RPS6, PXMP2, COX6C, ATP5PF, PANK4, EIF3L, PALLD, CDA, RMDN3, OCIAD1, TYSND1, DPY30, LRRC57

Set: CB-83-LF14_0.1uM
Dose=0.1uM, (2S)-1-[2-(3-propan-2-yloxypropylamino)acetyl]pyrrolidine-2-carbonitrile, DP-IV) Inhibitors;DPP-IV;Dipeptidyl Peptidase IV (CD26 targeting DPP4 (Novartis, 15480182)
Link: https://pubchem.ncbi.nlm.nih.gov/compound/15480182
